# KCNQ1

Organism: Homo sapiens
Source: Harmonizome dataset LINCS L1000 CMAP CRISPR Knockout Consensus Signatures
Set type: gene perturbation
Association: gene-gene associations by differential expression of gene A following perturbation of gene B
Measurement: gene expression by L1000 assay

potassium channel, voltage gated KQT-like subfamily Q, member 1. This gene encodes a voltage-gated potassium channel required for repolarization phase of the cardiac action potential. This protein can form heteromultimers with two other potassium channel proteins, KCNE1 and KCNE3. Mutations in this gene are associated with hereditary long QT syndrome 1 (also known as Romano-Ward syndrome), Jervell and Lange-Nielsen syndrome, and familial atrial fibrillation. This gene exhibits tissue-specific imprinting, with preferential expression from the maternal allele in some tissues, and biallelic expression in others. This gene is located in a region of chromosome 11 amongst other imprinted genes that are associated with Beckwith-Wiedemann syndrome (BWS), and itself has been shown to be disrupted by chromosomal rearrangements in patients with BWS. Alternatively spliced transcript variants have been found for this gene. [provided by RefSeq, Aug 2011] (NCBI Entrez Gene Database, 3784)

Increased expression (250):
IFI27 FABP5 SPRED2 XIC CHAC1 PI3 C1S SLPI OLFML2A MYOF SLC1A3 PPL GPRC5A SFRP4 SPRR2B EMP1 FIS1 ADIRF STC2 H2BC5 KLK6 NPIPB3 CEACAM6 TRIB2 KRT17
TNFAIP2 CP PGGHG SPATS2L TRIP6 DNAJA3 AKR1B10 KLK10 ATP2B4 LIF PLBD1 IFI44L SFN FMOD TNFSF10 SPINK1 KRT6A BIK HILPDA GUSBP3 CYB5A DIPK1A C3 AKR1C2 ASNS
MKNK1 PLAAT3 S100A10 S100A9 GJA1 CFB KLF4 XAF1 ASPA TMEM176B SERPINB2 COL5A2 PPP1R15A SLC2A1 REXO2 ATF3 AHNAK2 MXRA5 HSPB8 ADAM10 ITGAM LGALS3BP TSPAN8 RSRC2 CDH6
LOXL1 S100A2 COL5A1 SPON1 C1R HSP90AA1 CXCL13 CAPG ELL2 H2BC12 FN1 RGCC PRSS23 EIF5 RUNX1 POLR2J GPATCH8 TGFB3 TSPAN3 ANXA2P2 TGM2 AHNAK TRIM29 PTN PLK2
SERPINB4 ENO2 CTTN GEM IER5 ITGB4 S100A7 NOTCH2NLA OGT OAS1 PDGFRB COL1A1 SOX4 SLC4A4 TCF4 SPRR1A COG7 CPSF4 TUBB2A ABLIM1 HSPA1A TRIM16 LHFPL6 CXCL10 HMGCS1
ASS1 PLS1 HMOX1 TMPRSS4 CSRP2 TRIO PLAU BLVRB DUSP5 LAMB3 ISLR NAV3 KRT6B CDK5RAP3 C1QB FGF1 ABHD4 USP32P2 NEAT1 PALLD EZR KRT14 TIMP3 SPRR1B KDM6A
LTBP2 AMOTL2 KRT16 BST2 HTRA1 CHST15 PKD1P1 NAMPT ECM1 MX1 WSB1 EFNB2 NLRP2 DUSP14 OXA1L NPIPA1 FADS3 RND3 ADO NMB ATF4 HOPX IFIT3 DNAJB2 DEFB4A
COX6A1 ARHGEF10 MORC4 TNS3 SPATA20 FBLN1 TGM1 MITF SRSF5 SLC39A14 LRIG1 CFDP1 FKBP11 PILRB NISCH MVP NXN MCM2 ASPN ARHGEF2 PPIC COXFA4L2 DNAJC2 SLC20A1 MYO1B
PHLDA2 AOC1 FAM193B PLXDC1 S100A14 GATA6 TARS1 AIM2 TRIM36 DEFB1 DYNLL1 AKR1C1 TREM2 ABCC3 ALDH3A2 MPHOSPH8 MTUS1 SCD HLA-B HSPA6 DST CRNN SLC7A11 PIEZO2 SLCO2B1
C1QTNF3 CLTB GPX2 PCSK5 STK38 AMACR RELB MBL2 MMP1 VAV3 SLC46A3 EGFL6 TRAPPC6A LAMC2 RGS16 TRIP10 CDH11 IFI6 FUT8 HPGD SERPINH1 NOTCH3 DUSP10 IRF9 SERPINB1

Decreased expression (250):
DLK1 PCP4 PRKACB PLK1 LYZ RPS4Y1 LTF ZBTB18 OLFM4 CSGALNACT1 PCSK1 CDC20 PROM1 HS2ST1 NPTX2 QPCT NID1 IDH2 GRB14 UCP2 DCXR LY75 OLFM1 NFATC3 PCSK1N
NRGN TMEM158 FABP1 TOB1 MLF1 EEF1A2 ARG2 PEG3 FHL1 NEK2 MAD2L1 DACH1 PLIN2 TRPS1 SPARC TGFB1 GPSM2 SMARCA1 INPP5A CD52 SERPINA3 CHKB IARS2 MYBL1 SDC2
PPP1CB GRAMD1C SFRP1 NCAM1 NELL2 ORC1 PAX5 PCLO NDC80 GSTM3 SRGN SRC FBXO5 PDE4B SOSTDC1 CAMP GNG11 SPC25 COMMD8 FOXM1 RTN2 CEP57 TACC3 APOH STXBP2
ZNF226 MANSC1 DMAC2L SORBS2 ARNT2 PIMREG HHEX SNX7 NFIB DIRAS3 TXNDC9 PID1 SORL1 GLB1L2 MT1H GUCY2C CYRIA CLC SLC38A1 DES ACSM3 FBXO21 BUB1 TMX4 SVIL
MYBL2 BIRC5 PRAME GNPTAB PIK3IP1 IGFBP1 CCNB2 PLAAT1 SLC24A3 PDCD4 EXOSC4 RAD51AP1 CYTL1 INSIG1 PDE2A USP13 APOBEC3B MAP3K5 STK10 AHSG HLA-DPA1 SCGB1D2 STAP2 PRUNE2 ELOVL6
SF3A2 PRKCA SSX2IP MB PPP3CA PPBP OSBPL8 HLA-DRA CYTIP ASF1B THEMIS2 HMGN4 CCNE2 GNAI2 PRIM1 LGALS1 NANS AURKB MT1HL1 SGCG PHF20 ARMCX1 TSPAN13 PPP1R2 MBNL1
AXIN1 EFHC2 TBC1D9 CFP HMMR AKAP7 EMC9 PLN SEZ6L2 RNASEH2A PLP2 IL33 CD40 DUSP9 EIF5A NPM3 PF4 METRN SNAP25 MSH2 SERPIND1 SLC39A8 HSDL2 CRYM SAP30
DEGS1 UBE2C OIP5 RTN1 AGPAT5 KDM5D AGBL5 KRT23 PADI2 PDLIM3 SRPX NFASC H1-10 DEFA4 ARID4A PTPN4 CALML5 IL27RA GLIPR1 IRAK3 TIMP1 PDE10A ADAT1 DSCC1 HADHA
PON3 NIBAN1 PRR7 CERK GLB1 EIF1AY ID1 FGFR2 DHTKD1 RUVBL1 ACTA1 TGFB1I1 RAPSN ABHD10 PCCA IL13RA2 RRM2 PAH DHCR7 DLGAP5 ANO3 KLHDC2 FBXO11 RLIG1 CCNG1
ACOX2 TMEM39B CLDN3 CMPK1 STMN1 LBR WFDC1 FST ITGB3BP USP1 GCHFR CSF3R ANXA6 ACAT1 KCNK3 LEPR GABRP CYFIP2 CHMP6 TXNIP ROBO1 PPP1R16B HYOU1 TK1 CCL2

Link: https://ncbi.nlm.nih.gov/gene/3784
